# astrocytoma DOID-3069 human GSE15824 sample 860

Organism: Homo sapiens
Source: Enrichr library Disease Perturbations from GEO
Set type: genes differentially expressed in disease samples or models against controls
Resource: http://www.ncbi.nlm.nih.gov/geo/

Up-regulated or higher (299):
A2M, ABAT, ABLIM1, ACTG1, ADAR, ADCYAP1R1, ADD3, ADGRG1, AGPAT5, AGT, AHCYL1, AKR1B1, AKR1C3, ALDH2, ALDH9A1, ALDOA, ALDOC, ANKRD20A9P, ANOS1, AP2M1, APEX1, APOE, AQP4, ARHGEF6, ATP1A2,
ATP5F1A, ATP5F1B, ATP5F1C, ATP5PB, ATP9A, B2M, BAALC, BAG3, BASP1, BBOX1, BCHE, BEX1, BEX3, BORCS7, C3, C6orf62, CCT2, CD81, CD99, CDH10, CDIPT, CDK2AP1, CETN2, CHST15, CIRBP,
CLU, CNRIP1, COPG2IT1, CPE, CPNE3, CRISPLD1, CRMP1, CSRP2, CTSH, CX3CR1, CYFIP1, DARS1, DBI, DCLK1, DDAH1, DDIT4, DDX1, DECR1, DENND5A, DPP6, DPY19L3, DYNLT1, EDNRB, EEF1A1, EEF1A1P9,
EEF1G, EEF2, EIF3D, EIF3E, EIF3H, EIF3L, ETNPPL, FHL1, FIBIN, FXYD6, GABARAPL2, GALNT11, GARS1, GFAP, GGTA1P, GJA1, GLO1, GLUD1, GMNN, GNAS, GNB4, GOLIM4, GOLM1, GPM6A, GPR34,
GPR75, GPX1, GPX3, GSDME, GSTA4, GYG1, H2AZ1, H3-3B, H4C3, HACD3, HADHB, HERC2P9, HES6, HEY1, HIF1A, HLA-A, HLA-B, HLA-C, HLA-DRB1, HLA-DRB5, HMGN1, HMGN2, HNRNPA1P10, HTRA1, ID3,
ID4, IFI44L, IFIT1, IFIT3, IGFBP7, IL17D, JAM2, KARS1, KCTD12, KHDRBS3, KLRC1, LAP3, LAPTM4A, LAPTM5, LDHB, LHFPL3, LINC01088, LIX1, LOC729680, LPL, LRIG1, LRRC8A, LRRN3, MAGED1, MAGED4B,
MAML2, MAP2, MARCKS, MEIS2, MIR9-1HG, MIR9-2HG, MLLT11, MMADHC, MT1X, MT2A, MTHFD2, MTPN, MYH10, NACA, NCOA4, NDUFA12, NDUFAB1, NFIB, NKAIN3, NLRP1, NMB, NPM1, NRCAM, NTRK2, NUDT11,
ODC1, OGFRL1, OLIG1, PABPC1, PABPC3, PAM, PARD3, PCDHGA8, PEA15, PFKM, PFN2, PGAM1, PHLDA1, PIK3R1, PITPNB, PMP2, PNMA1, PNPLA8, PON2, PPIB, PPP1CC, PPT1, PRDX1, PRRX1, PRTFDC1,
PSMA6, PSMD14, PTPRZ1, PTTG1IP, RAB13, RAB31, RACK1, RAN, RAP2A, RASD1, RASL10A, RBBP7, RCN1, RIDA, RIN2, RNF19A, RPL12, RPL13A, RPL15, RPL17, RPL19, RPL3, RPL30, RPL32, RPL4,
RPL41, RPL5, RPL6, RPL7A, RPL8, RPL9, RPLP0, RPLP0P6, RPLP1, RPN2, RPS2, RPS20, RPS3, RPS3A, RPS4Y1, RPS8, RPSA, RRAGD, SALL2, SCG3, SCP2, SCRG1, SDCBP, SEC11A, SELENOK,
SELL, SF3B1, SFRP2, SLC1A3, SLC1A4, SLC25A3, SLC25A33, SLC25A6, SMOC1, SNHG1, SNN, SNRPG, SNX3, SNX7, SORL1, SOX4, SOX8, SPARC, SPARCL1, SPCS2P4, SRI, SRPX, STOM, SYBU, TAC1,
TCEAL2, TCF4, TMEM100, TMEM263, TMEM47, TMSB10, TMT1A, TNFSF13B, TNS3, TSPAN3, TSPAN6, TSPAN7, TST, TTC3, TXNIP, UBC, UFC1, USP11, VCAM1, VCAN, VIM, VSIG4, YBX1, ZEB1

Down-regulated or lower (301):
ABCA8, ABHD17B, ACSL1, ADIPOR2, ADM, AIF1L, AK5, AMER2, ANK3, ANKS1B, ANLN, ANP32B, APLP1, APOD, APOLD1, APP, ARHGAP21, ARL6IP5, ARLN, ARRDC2, ARRDC4, ASPA, ATP1B1, ATP5F1E, ATP5ME,
ATP8A1, BCAS1, BIN1, BMI1, BTBD3, C21orf91, CA2, CALM2, CAMK2N1, CAPN3, CARNS1, CCP110, CDK17, CDKN1B, CERS2, CFL2, CHN1, CLDN11, CLDND1, CNDP1, CNP, CNTN2, COBL, COL4A5, COX7A2,
CPOX, CSRP1, CTNNA3, DBNDD2, DCAF6, DDHD2, DHCR24, DMXL1, DNAJA1, DNAJB2, DNAJC6, DPYSL2, DYNC1I1, DYNC1I2, DYNC1LI2, DYNLL1, DYNLT3, EDIL3, EFHD1, ELOVL1, ELOVL7, EMC2, ENDOD1, ENOPH1, ENPP2,
ENPP4, EPB41L3, EPS15, ERMN, ERMP1, EVI2A, FABP5, FAM107B, FAM13C, FAM171A1, FAM177A1, FAM221A, FEZ1, FGF1, FIS1, FMNL2, FNBP1, FOLH1, FOXN2, FTH1, FTH1P5, GABARAPL3, GCA, GLDN, GLTP,
GNAI1, GOLGA7, GOLGA8H, GPR37, GPRASP1, GPRC5B, GRM3, GTF2H2B, HHATL, HHIP, HSP90AA1, HSPA1A, HSPA1B, HSPA2, IFT80, KCNH8, KCNJ2, KIAA0930, KIF13B, KIF5B, KIF5C, KLHL2, KLK6, LAMP1, LAMP2,
LANCL1, LARP6, LINC00844, LOC100506725, LPAR1, LRRC8D, MAFF, MAL, MAN2A1, MAP1B, MAP4K4, MAP7, MARCKSL1, MBP, MEGF10, MIGA1, MOBP, MOG, MRFAP1, MT-ATP6, MT-CO2, MT-ND2, MT-ND3, MT-ND4, MT-ND6,
MT1E, MTURN, MTUS1, MYLK, NCOA7, NDRG1, NDUFB8, NEAT1, NEFL, NEK7, NIPAL3, NKAIN2, NPC1, NRBP2, NT5DC1, NUAK1, OAT, OMG, OPALIN, OSBPL1A, PAIP2B, PAQR6, PAQR8, PCDH9, PEBP1,
PEG3, PEX5L, PHACTR3, PIK3C2B, PIP4K2A, PKP4, PLCL1, PLEKHA1, PLEKHB1, PLEKHH1, PLLP, PLP1, PLPP1, PLS3, PMP22, POLR2I, PPM1B, PPP1R14A, PPP1R16B, PREX1, PRIMA1, PRKACB, PRKAR1A, PRNP, PRR18,
PRRG1, PSD3, PTGDS, PTMA, PTP4A2, PTPRD, PTPRK, PTPRO, PXK, QDPR, RAB40B, RAP1GDS1, RAPGEF4, RAPGEF5, RASSF2, RCAN2, REEP3, RHOU, RNASE1, RNF13, RPL38, RPS16P5, RPS25, RPS26, RTN4,
S100A13, S100B, SCD, SCG5, SCHIP1, SCOC, SEC14L5, SEC31B, SECISBP2L, SELENOP, SELENOW, SEMA4D, SEPTIN10, SEPTIN4, SEPTIN7, SERINC1, SERPINI1, SH3GL3, SHTN1, SILC1, SLAIN1, SLC12A2, SLC24A2, SLC31A2, SLC38A2,
SLC44A1, SLC5A11, SLC6A1, SNHG6, SORT1, SOX10, SOX2-OT, SPOCK1, SPOCK3, SPP1, ST18, STK39, STMN4, STXBP1, STXBP3, SYPL1, SYT1, TBCB, TCEAL4, TCEAL7, TF, TJP1, TMA7, TMCC3, TMEFF1,
TMEM123, TMEM125, TMEM144, TMSB4X, TP53INP2, TPPP, TPPP3, TRAK2, TRIM2, TRIM59, TTLL7, TTYH2, TUBA1A, UBA2, UBB, UBR3, UGT8, VPS4B, VSNL1, WASF1, WDR47, YWHAG, YWHAQ, ZCCHC24, ZEB2,
ZNF536

Study: GSE15824
